CPD002 MCF7 24H-cyclosporin a-10.0
Homo sapiens, Enrichr library LINCS L1000 Chem Pert

Set type: genes differentially expressed after treatment with a drug or compound
Resource: https://clue.io/

Up-regulated or higher (91):
ABAT ABCC5 ADCY2 ADH5 AFF1 AGXT AKR1C2 ALOX5AP AMACR AOX1 ASAP3 ASMTL ASRGL1 ATP6V0E1 ATXN2L B9D2 C2CD5 C5 CAMK2B CASP6 CCDC30 CCL17 CCL25 CDC14A CEP76
CHM CLU COL4A3 COLQ CORIN CPD CRTAP CYP2E1 DBH DHX38 DLEC1 DMWD DNAJC6 DNMT1 DNMT3L EI24 EPN2 FRMPD1 GAR1 GRID2 HNRNPA3 HSPA1L HUNK HUS1 IFNGR1
IGHM IL22RA1 ITGA2B ITGA5 ITGA6 JUN KIAA0509 KIFC3 LMO4 LMX1B LOX LUM MAIP1 MARS1 MIA2 MLEC MRM1 MVB12B NPR1 NPRL3 NSUN5P1 OGFRL1 PRNP PTGDR PTK2B
PTPN22 RENBP RPA2 SFRP1 SIGLEC8 SLC25A13 SLC27A3 SPICE1 STK10 TBC1D1 TCF12 TJAP1 TM9SF1 TRIM13 YIPF1 ZNF132

Down-regulated or lower (84):
- DUSP7 (dual specificity phosphatase 7)
- BMP15 (bone morphogenetic protein 15)
- ANXA5 (annexin A5)
- ECEL1 (endothelin converting enzyme like 1)
- AAK1 (AP2 associated kinase 1)
- CEP57 (centrosomal protein 57)
- CES3 (carboxylesterase 3)
- ADCY1 (adenylate cyclase 1)
- FERMT2 (FERM domain containing kindlin 2)
- DEGS1 (delta 4-desaturase, sphingolipid 1)
- CCND3 (cyclin D3)
- DUSP3 (dual specificity phosphatase 3)
- CHERP (calcium homeostasis endoplasmic reticulum protein)
- ADCY2 (adenylate cyclase 2)
- CD86 (CD86 molecule)
- CDC16 (cell division cycle 16)
- RPN1 (ribophorin I)
- CLSTN1 (calsyntenin 1)
- LSR (lipolysis stimulated lipoprotein receptor)
- GUCY1A2 (guanylate cyclase 1 soluble subunit alpha 2)
- DYNLL1 (dynein light chain LC8-type 1)
- SNHG20 (small nucleolar RNA host gene 20)
- DAXX (death domain associated protein)
- EIF4EBP1 (eukaryotic translation initiation factor 4E binding protein 1)
- APOA1 (apolipoprotein A1)
- HLA-DRB6 (major histocompatibility complex, class II, DR beta 6 (pseudogene))
- GGTLC2 (gamma-glutamyltransferase light chain 2)
- GABRG2 (gamma-aminobutyric acid type A receptor subunit gamma2)
- ZC2HC1C (zinc finger C2HC-type containing 1C)
- ENOPH1 (enolase-phosphatase 1)
- ATP13A3 (ATPase 13A3)
- PRRC2C (proline rich coiled-coil 2C)
- GPX7 (glutathione peroxidase 7)
- ACTB (actin beta)
- HROB (homologous recombination factor with OB-fold)
- PTPRC (protein tyrosine phosphatase receptor type C)
- MAN2B1 (mannosidase alpha class 2B member 1)
- H2BC5 (H2B clustered histone 5)
- CDK10 (cyclin dependent kinase 10)
- ASB1 (ankyrin repeat and SOCS box containing 1)
- WASF3 (WASP family member 3)
- CALCRL (calcitonin receptor like receptor)
- KIFBP (kinesin family binding protein)
- SACK1E (scaffolding CK1 anchoring protein E)
- MYO1F (myosin IF)
- AIMP2 (aminoacyl tRNA synthetase complex interacting multifunctional protein 2)
- ALOX12B (arachidonate 12-lipoxygenase, 12R type)
- ABHD5 (abhydrolase domain containing 5, lysophosphatidic acid acyltransferase)
- TIMM17B (translocase of inner mitochondrial membrane 17B)
- CDH18 (cadherin 18)
- BCL6 (BCL6 transcription repressor)
- GTF2A1 (general transcription factor IIA subunit 1)
- PPP1R13B (protein phosphatase 1 regulatory subunit 13B)
- CD8B (CD8 subunit beta)
- ARL1 (ARF like GTPase 1)
- ALAD (aminolevulinate dehydratase)
- DCAKD (dephospho-CoA kinase domain containing)
- ATP2B4 (ATPase plasma membrane Ca2+ transporting 4)
- CASP10 (caspase 10)
- STAT5B (signal transducer and activator of transcription 5B)
- OPCML (opioid binding protein/cell adhesion molecule like)
- DFFA (DNA fragmentation factor subunit alpha)
- EVA1B (eva-1 homolog B)
- CRB1 (crumbs cell polarity complex component 1)
- ADAM5 (ADAM metallopeptidase domain 5 (pseudogene))
- PSME2 (proteasome activator subunit 2)
- ADAM3A (ADAM metallopeptidase domain 3A (pseudogene))
- CENPA (centromere protein A)
- JMJD6 (jumonji domain containing 6, arginine demethylase and lysine hydroxylase)
- FOLH1 (folate hydrolase 1)
- TGFBR2 (transforming growth factor beta receptor 2)
- GFI1B (growth factor independent 1B transcriptional repressor)
- OXCT1 (3-oxoacid CoA-transferase 1)
- PAFAH1B3 (platelet activating factor acetylhydrolase 1b catalytic subunit 3)
- ATP8B4 (ATPase phospholipid transporting 8B4 (putative))
- ARHGDIB (Rho GDP dissociation inhibitor beta)
- DR1 (down-regulator of transcription 1)
- EED (embryonic ectoderm development)
- ACTR5 (actin related protein 5)
- PPIB (peptidylprolyl isomerase B)
- GRK3 (G protein-coupled receptor kinase 3)
- ALOX12 (arachidonate 12-lipoxygenase, 12S type)
- ATP6V1D (ATPase H+ transporting V1 subunit D)
- CD47 (CD47 molecule)
